# Pre-Mrna Alternative Program Thermogenesis GSE76134 1.1

Organism: Mus musculus
Source: Enrichr library RNAseq Automatic GEO Signatures Mouse
Set type: genes differentially expressed between conditions of a GEO RNA-seq study

Up-regulated or higher (250):
Igkv13-85, Vnn3, Sephs2, Irs1, Accs, Ces1d, Btnl5-ps, Hoxa7, Lratd1, Sh3pxd2a, Gm10842, Klb, Sik2, Rasgrf1, Pfkfb3, Pccb, Fkbp5, C2, Irf4, Clmn, Rbp7, Gm12903, Gm6096, Cat, Garre1,
Eif4ebp3, Gpat3, Lipt1, Wnt2b, Zyg11a, Uck1, Pon1, Rorc, Klhl2, Polr3gl, Lpin1, Cachd1, Vsig2, Xdh, Opn3, Ccdc69, Gde1, Tmem132d, Inca1, Acsm3, Dysf, Rxrg, Tbc1d20, Myh10, Gm5578,
Hcar2, Immp2l, Mogat1, Dgat1, Rcl1, Ppa1, Zfp783, Mapk1ip1, A930033H14Rik, Itk, Prss51, Wt1, Syt7, Fras1, Dct, Rnf222, Adipor2, Sfxn1, Vegfa, Ctcfl, Chrm1, Slc25a44, Akt2, Syt12, Atp1a2,
Aldh5a1, Fam13a, Ccnl2, Ighv8-12, Zbtb5, Dido1, Lrrc4, Adig, Gys1, Fbxo21, Grb10, Adrb3, Ivd, Grem2, Adcyap1r1, Muc3a, Pou2af3, Unc93a2, Nav3, Acad11, Sctr, Podxl, Cyp2f2, Cxcl12, Rassf6,
Cyp2d22, Adrb2, Fmo1, Slc1a3, Hsd17b10, Ffar4, Coro6, Gpt2, Hoxc6, Tex51, Cabp1, Fmo5, Hspb8, Ighv1-34, Nrg4, Ffar2, Mycl, Atosa, 4933427D14Rik, Lrig1, Aox1, Tcim, Hoxa1, Ces1f, Pkp4,
Sqor, Fgf11, Prss55, Asns, Ido1, Igkv6-23, Cyp4f17, Dennd2d, Sim2, Klf9, Pdk2, Rgs3, Frey1, Nat8l, Stx1b, Nxpe5, Acacb, Trit1, Pabpn1, Lrrn4, Per2, Acsm5, Dpysl5, Abcb1b, Pck1,
Mnmip1, Cpne9, Osbpl11, Slc1a1, Hoxc8, Gm17174, Gm12783, Cisd1, Tmem181b-ps, Enc1, Slc25a51, Il22ra2, Disp2, Gpx3, Zbtb16, Tmt1a, Whamm, L3hypdh, Apol6, Pparg, Upk1b, Vamp2, Ptprm, Crb2, Itih4,
Gsta3, Fitm2, Mapkbp1, Kif13a, Mapk12, Etv3, Pfkfb1, Gpr156, Acot3, Grhl1, Acot4, Dhrs7b, Alb, Nrbp2, Crls1, Plin4, Ucp3, Echs1, Gm14644, Nxnl1, Gm5460, Cabp4, Cenpv, Retn, Drd1,
Gabrd, Acss3, Cyp2e1, Gpam, St6galnac5, Dcst1, Pex5, Dolk, Crat, Dlc1, Cdo1, Aco1, Gm43587, Hk2, Kyat3, Gpat4, Syde2, Bnc1, RP23-313J14.7, S100a1, Fahd2a, Ighv1-81, Adhfe1, Hoxc5, Lrig3,
Flvcr2, Upk3b, Ulbp3, Slc4a11, Rnf144b, Cnst, Slc43a1, Ppp2r1b, Phaf1, Gabbr1, Gm12217, E030018B13Rik, Cluh, Slc5a6, Apoc1, Tmem278, Ctdspl, Acsl1, Bltp3a, 1600014C10Rik, Sdk2, Tmem140, Lgals4, 2810459M11Rik, Fcamr

Down-regulated or lower (250):
4930544G11Rik, A1cf, Aadac, Adamts5, Adgre1, Anxa1, Arg2, Armc3, Atp6v0d2, Atp6v1a, B4galt6, Bbox1, Bcat1, Bcl2a1b, Bcl2a1d, Bmp3, Brca1, C3ar1, Cadm1, Calml3, Calml4, Capsl, Cpb2, Ccdc180, Ccdc187,
Ccl2, Ccl21d, Ccl9, Ccna2, Cd180, Cd200r1, Cd200r4, Cd44, Cd53, Cd84, Cdca7l, Cdk6, Cdkl4, Cenpe, Ces1b, Cfap206, Cfap263, Cfap44, Cfap57, Cfap70, Cfap90, Cimap3, Cimip2c, Clec12a, Clec4a1,
Clec4a2, Clec4d, Clec7a, Clip4, Clrn3, Cmtm2a, Col28a1, Cpvl, Crocc2, Ctxn3, Cybb, Dcdc2a, Dck, Dclk3, Dcstamp, Ddit4l, Dhrs9, Diaph3, Dlx3, Dnaaf1, Dnai3, Drc7, Dsp, Dynlrb2, Efcab6,
Elovl7, Entpd8, Evi2a, Evi2b, Eya1, Eya4, F2r, Fam167a, Fam81b, Fat3, Fbxo40, Fgl2, Fmn1, Folr1, Galnt12, Gas2l3, Gask1b, Gatm, Gdf3, Gdpd1, Gen1, Gla, Glipr1, Gm15481, Gm17081,
Gm21976, Gm9057, Gm9696, Gpc6, Gpr34, Gpr50, Grb14, Hapln4, Hmga2, Hpgds, Ift70a1, Igfbp1, Igfbp3, Ighv1-84, Ighv1-9, Igkv4-57-1, Igsf6, Il1rn, Il7r, Iqgap2, Kcnj2, Kcnmb1, Keg1, Kif11, Klrb1a,
Kndc1, Lair1, Lep, Limch1, Lipa, Lum, Lyn, Map2, Mbnl3, Mdfic, Mgam, Misp, Mki67, Mlc1, Mlip, Mmp12, Ms4a6d, Ms4a7, Msr1, Mup-ps21, Mup10, Mycbpap, Myh15, Myot, Nceh1,
Nhlrc4, Nhs, Nlrp10, Nrcam, Nrep, Nuf2, Odad2, Otop1, Oxtr, P2ry10b, Pam, Paqr5, Pbk, Pcdh7, Pclaf, Pcp4l1, Pde7a, Pde7b, Pdzk1, Peg10, Pik3cg, Pira2, Pitx2, Pkia, Pak1,
Plaat1, Plau, Plek, Plet1, Plk2, Pls1, Pole2, Ppil6, Ppp1r36, Prr18, Prrx1, Prune2, Ptprj, Qpct, Rab39b, Reps2, Rgs1, Rgs18, Rnf128, Rnf149, RP23-316L10.2, Rrm2, Rsph1, Runx2, Ryr2,
S100g, Scd2, Scn3a, Sel1l3, Serpinb9b, Sfrp1, Spp1, Shank2, Slc25a13, Slc27a2, Slc5a8, Snx5, Sorcs2, Sorl1, Sox9, Sparcl1, Spc25, Specc1, St18, St8sia2, Stambpl1, Stmn1, Sycp3, Syt10, Tekt1,
Tinag, Tlr1, Tlr13, Tlr8, Tmem100, Tmem212, Tmem229a, Tnip3, Top2a, Lcp1, Tpd52, Tph2, Trdn, Tsc22d2, Ttk, Ttc16, Ttc29, Ubd, Ulbp1, Ush1c, Vegfc, Vgll3, Xylb, Zbbx, Zranb3

Study: GSE76134
